TMUB2
Homo sapiens, Harmonizome dataset CM4AI KOLF21J CRISPRi Gene Perturbation Atlas

transmembrane and ubiquitin-like domain containing 2.  (NCBI Entrez Gene Database, 79089)

Set type: gene perturbation
Association: gene-gene perturbation associations by differential expression of gene A following perturbation of gene B
Measurement: gene expression by RNA-seq

Increased expression (254):
SLC5A7, LMO1, KCNJ8, KCNJ2, FETUB, SLC30A4, NEU4, MFAP5, PECAM1, GFI1, ARSI, TMEM100, SH2D7, SLC25A41, VTN, SLC26A7, PI16, LIPH, IGFL4, CYP2A13, PLIN4, SPINK1, PCDHB4, RIMBP2, GUCY2D,
B3GALT2, LDHC, SPAG6, STAP1, ARSH, FGF4, SMCO2, DBH, NLRP1, NTNG2, SPNS3, SP6, LGALS2, TAS2R19, RPL3L, LCN10, GLRA3, RGPD1, TTLL8, XKR3, PLK5, SYCE3, IDUA, SLC37A2, GPNMB,
CIMIP4, MCHR1, MGAM, RHCG, SLC2A2, TMPRSS5, TMPRSS4, PAPOLB, EMILIN2, RAB36, RASD2, TMOD4, ELFN2, H2BC1, MAP3K4-AS1, DUSP13B, SERTM2, MINDY4B, GLYATL1B, CFAP206, TERB1, TMEM275, CCN3, CCDC9B, TSPAN8,
SMTNL1, C5orf52, PCDHB10, PTPRQ, CAPN14, ACTL8, LBHD1, GPR6, CFHR3, SIX2, TMPRSS11A, IRF4, TNFRSF18, PIK3CG, UGT2B4, ADORA2A, CSAG3, SDR16C5, NOXA1, FMR1NB, IL1R1, CNTFR, NPFF, CATSPERD, FAM90A26,
CT55, C11orf16, NIPAL4, HTR1E, GABRR3, BCL2L10, RANBP3L, CAGE1, SCGB1D2, NUPR1, LMOD3, FBP1, ADAM2, UBE2L6, EDN1, EBLN1, TESPA1, COL17A1, HCRT, UBQLNL, MAMDC4, TSLP, DPRX, MUC16, RGCC,
GRIN3B, B4GALNT2, SCD5, DAW1, CYTH4, SERPINB8, KCNA7, CCNA1, ADAM12, DKK1, CCDC170, SPHKAP, AGAP2, P2RX1, FBXO40, ZNF843, KLK7, SPATA9, SPEF2, MESP2, CRYBA4, TAPBPL, SMIM17, FOXS1, SMKR1,
FCN3, APOL3, APOL6, CARD9, AOC3, EBF2, FGF10, VTCN1, ACE, AGBL1, RHAG, CD177, CLIC5, SYTL4, ZSCAN4, CRIP2, VCAM1, TRPM2, KCNK2, MST1, AK8, MPZL3, TNFRSF11B, DCAF4, ZNF34,
RALGPS2, NOL4, CASD1, SNX4, ICAM1, PTPRN, PCDHB3, A4GALT, INAFM1, CD37, MASP2, SPINK2, RBM46, IDO1, C8orf82, LACTB, C12orf76, RUBCN, SEMA5A, NFE2L2, GIGYF2, PSEN1, ENTPD5, MORC2, LAD1,
TMEM198, ESS2, STX10, P2RX5, RPL22L1, ARRDC3, DTX3L, DNAJC15, EID2B, MRPL4, DAD1, EFCAB11, NRIP1, ANO4, GNGT1, USP42, UBE2A, TGFBRAP1, ARK2N, ZFAND1, EXO1, TCF25, PDE3A, SYT6, EIF3G,
DNHD1, SLC26A11, PPIA, ZNF805, NEDD8, GPHRA, LPXN, NSMCE1, POLR2K, DDX47, IL15, LENG8, MCM6, SNX13, BCAS4, TMEM41A, NKAIN4, MTPN, TRIM5, NAF1, NDUFAB1, KCNMB4, HYOU1, SEL1L3, RNGTT,
DHX36, RASGEF1B, DDX10, NIT2

Decreased expression (146):
SVOPL PIGO RBM11 CDHR1 ECT2L SERPINF2 GNG3 HSF5 BAALC RAB3GAP1 LOC102723564 NKAIN2 PAXIP1 HHIPL1 CAPN11 NUF2 RAP1GAP ADIRF FZD9 OVOL3 SAXO1 SRRM5 RHPN1 SYPL2 DNAI1
ANKRD7 CPNE5 SLC25A48 CPT1B GPR20 PCDH9 MYBPHL MGARP GNRHR B3GNT3 SPDYE16 LCA5L MYOZ1 TAS2R30 GABRG1 ADAM32 ITGB3 PROX1 RIN1 SFRP4 TUBA4B SPATA20 TBC1D9 ZNF222 CD200R1
ADH6 TRIM54 OVCH2 AMIGO1 FPGT NR1I3 ABI3 PRH2 AHNAK2 OPLAH BEST1 PCDHGC3 ZBTB5 NRDC NFYA EP300 HSPA1A KIF14 RACGAP1 KBTBD3 MKRN2OS RNF181 ANKRD44 LARS2 ATL2
CTSH ZDHHC3 PLK2 HSD17B4 TCF12 POC5 UBAP2L GALNT4 GDPD2 ALDH1B1 SYDE1 UBAP1L MLLT10 CAMK1 PRDX2 ZNF282 BBS1 FANCF NODAL GCNT4 CCDC127 ZNF136 CDK17 RNF114 RNF212
ABCC1 SAP30BP BOLA2B DHX33 RAB4A SATL1 ABHD14A MORN3 MLXIP FMR1 EXT2 RPL4 CHCHD2 EWSR1 IL20RB ZNF667 MLLT1 HM13 EFNB3 MGAT5 PPP1R12C RBPMS KCTD13 CYREN IPO5
EPG5 CTNNAL1 KDM1B HECTD1 GMEB2 POU2F1 PILRB DCDC2C SERGEF GABBR2 CCDC178 EEF2 PPIP5K1 BMI1 CTSV ADAMTS15 MUC4 TNK1 UBR3 TRPM3 FAXDC2
